# FERMT3

Organism: Homo sapiens
Source: Enrichr library LINCS L1000 CRISPR KO Consensus Sigs
Set type: genes differentially expressed after knockdown, knockout, mutation or overexpression of the named gene
Resource: https://maayanlab.cloud/sigcom-lincs/#/Download

Up-regulated or higher (241):
ACAA2, ACTA2, ADCY2, ALDH1A1, ANKRD27, ANXA4, AOC1, AQP1, ASS1, ATF3, ATF4, ATP1A2, ATP1B3, ATP5F1E, BAG3, BCL2A1, BEX1, BEX4, BGN, BIRC2, CANT1, CASP10, CCDC90B, CCL20, CD200,
CD38, CD52, CD69, CDKN1A, CDS2, CEACAM1, CEACAM5, CHAC1, CHFR, CHIC2, CHMP2A, CLIC3, COCH, COL11A1, COL1A2, COL5A2, COL6A2, COX5B, CRISP3, CRISPLD2, CRNKL1, CRYAB, CRYL1, CTH, CTSL,
CTSZ, CXCL11, CXCL3, CYFIP2, CYP1B1, DDIT3, DDX3Y, DSP, ECM1, EIF1AY, EIF4E2, EIF5, ENPEP, FAM117A, FGB, FGG, FKBP1B, FTH1, FZD5, GALC, GALNT1, GALNT12, GCH1, GMPR, GNAS,
GPNMB, GPR137B, GUCY1A1, HEPH, HERC5, HERC6, HERPUD1, HEY1, HGD, HMG20B, HMGCS1, HOPX, HSPA2, HSPA6, HSPB8, ICAM2, IDH3B, IER5, IFI27, IFI35, IFI44, IFI44L, IFI6, IFIH1, IFIT1,
IFIT3, IFRD1, IFT20, IGFBP5, IL13RA2, INHBA, IRF7, ISG15, ISG20, ISYNA1, ITM2C, JAM3, KCNJ16, KCNN2, KDM5D, KL, KLHL24, KRT19, KRT20, LAMB1, LGALS1, LGR5, LUM, MAF, MAGEA12,
MAGEA3, MAGEA6, MAL, MAP9, MARCKSL1, MFAP3L, MGAM, MICAL2, MLF1, MMP11, MSMB, MX1, MX2, NAP1L3, NDN, NEDD9, NEFH, NFE2, NFIL3, NID2, NLK, OAS2, PAGE4, PANK2, PBLD,
PCK1, PCNA, PCOLCE2, PCP4, PDK4, PELI2, PIP5K1B, PLA1A, PLAAT1, PLCB1, PLCB4, PLIN2, PLOD2, PLSCR1, PLXNC1, POLG2, POSTN, PPIC, PPP1R16B, PPP2R3C, PRAME, PRKD1, PRUNE2, PSMF1, PTP4A1,
QPCT, RAMP1, RBCK1, RCAN1, REG1A, RHOB, RHOQ, RNF19B, RPS27L, RPS4Y1, RRAGC, RRAGD, RRBP1, RSAD2, S100P, SAMSN1, SAT1, SATB2, SCRG1, SERPINB2, SLC12A7, SLC14A1, SLC16A4, SLC16A6, SLC2A10,
SLC3A1, SPARC, SPATA20, SPINT2, SRC, SSH1, ST8SIA1, STAMBP, STAT4, STX8, TAX1BP3, TCTA, TDP2, TDRD7, TFDP2, TFF1, TGIF1, THBS2, TIMM9, TKTL1, TMEM140, TMEM176A, TMEM176B, TNFAIP6, TNIP1,
TOX, TRAF4, TRIB2, TSPAN8, TSPYL5, TUBB2A, TUBB2B, UCHL1, USP18, USP9Y, VCAM1, VEGFA, YTHDF1, ZBED8, ZBTB10, ZSCAN18

Down-regulated or lower (245):
ABCC3 ABCF1 ADAM28 ADIPOQ AHNAK AK1 AKR1C1 AKR1C2 ALOX15B AR ARCN1 ARHGAP32 ARHGDIB ASF1B ATAD2 ATP1A1 AXL AZU1 BMI1 BRCC3 BSPRY BST2 C4BPA C7 CA2
CARHSP1 CASP4 CAV1 CAV2 CCDC86 CCNF CCNL2 CCP110 CD14 CD59 CDC42 CDCA3 CDCA4 CDS1 CFD CHEK1 CHI3L1 CHST1 CLU CNN2 COBL COG7 COL4A5 CPA4 CSF1R
CST6 CTSG CX3CR1 CYB5R2 CYP2A6 DAZAP2 DDX21 DIPK1A DKC1 DLG5 DMD DNAJA3 DPAGT1 DPYD DUOX1 DUSP6 ECHDC3 EFEMP1 EI24 EIF1AX ELANE ELK3 EMP2 EPB41L4B ESR1
ESYT1 EXOSC7 F13A1 F3 FABP4 FANCA FANCG FKBP5 FNBP4 FPGS FSCN1 FTO FUS GABRE GART GAS1 GDE1 GPRC5A HACD2 HACD3 HAT1 HEATR1 HELLS HLA-DQA1 HLA-DRA
HOMER3 HOXB6 ICMT IDE IFRD2 IGF2BP3 IKBKE IL18 IL6ST IL7R IVL KCTD12 KIF14 KIF20A KLHL21 KLK7 KLK8 KMT2A KRT17 LITAF LPL LRIG1 LYPD1 MAOA MARCO
ME3 MECOM MEIS2 MKI67 MLLT10 MMP3 MNDA MPZL2 MRTO4 MTF2 MYBL2 NAV2 NCAPD3 NFIB NKTR NLGN4X NOTCH2 NOTCH2NLA NPIPB3 NR2F2 NRP1 NSDHL NSUN6 NUDT9 NVL
NXN OSMR P4HTM PALMD PBX3 PDAP1 PDE2A PDE4B PDZD2 PGC PIP PLEK2 PLIN1 PLIN3 PLK1 PLPP2 PODXL PPARG PPL PPP2R1B PPP5C PPP6R3 PRC1 PRDX2 PRKAR2A
PROCR PRPF19 PRR11 PRSS21 PSMC3 PTGES PTHLH PTK2 PUDP PXDN RAB14 RAB4A RBM5 RCC1 RDX REEP1 RETN RHOBTB3 RNASE2 RNPS1 RRM1 RSL1D1 RTN1 RTN2 RUNX1
S100A9 SAA4 SDC2 SDHA SEMA3A SEMA3F SET SFRP1 SHCBP1 SLC35F2 SLC39A6 SLC43A3 SLC75A1 SLIT2 SLPI SMC1A SMC5 SORL1 SOWAHC SRM SRSF1 STEAP3 STOM SUPT16H TACC1
TBC1D8 TFAP2C THBD TIMELESS TK1 TKT TMC5 TMEM45A TMT1A TNFRSF12A TPBG TRAM1 TUBGCP4 VAMP8 VDAC1 WFDC2 WNT5A ZMYND11 ZNF185 ZW10
